CPC004 VCAP 24H-fluvastatin-10.0
Homo sapiens, Enrichr library LINCS L1000 Chem Pert

Set type: genes differentially expressed after treatment with a drug or compound
Resource: https://clue.io/

Up-regulated or higher (13):
- XBP1 (X-box binding protein 1)
- GNB5 (G protein subunit beta 5)
- NOTCH1 (notch receptor 1)
- GHR (growth hormone receptor)
- CHMP2B (charged multivesicular body protein 2B)
- CLPX (caseinolytic mitochondrial matrix peptidase chaperone subunit X)
- CDC14B (cell division cycle 14B)
- MSH6 (mutS homolog 6)
- OR2W1 (olfactory receptor family 2 subfamily W member 1)
- GJD2 (gap junction protein delta 2)
- SPP1 (secreted phosphoprotein 1)
- CHRDL1 (chordin like 1)
- LSM14A (LSM14A mRNA processing body assembly factor)

Down-regulated or lower (12):
- AGRN (agrin)
- BCAR3 (BCAR3 adaptor protein, NSP family member)
- BCAT1 (branched chain amino acid transaminase 1)
- CCND2 (cyclin D2)
- CHRNA5 (cholinergic receptor nicotinic alpha 5 subunit)
- DCUN1D4 (defective in cullin neddylation 1 domain containing 4)
- ERBB2 (erb-b2 receptor tyrosine kinase 2)
- INVS (inversin)
- IQGAP1 (IQ motif containing GTPase activating protein 1)
- PIN1P1 (peptidylprolyl cis/trans isomerase, NIMA-interacting 1 pseudogene 1)
- PLS1 (plastin 1)
- SRCAP (Snf2 related CREBBP activator protein)
